# PHOSPHO1

Organism: Homo sapiens
Source: Harmonizome dataset LINCS L1000 CMAP CRISPR Knockout Consensus Signatures
Set type: gene perturbation
Association: gene-gene associations by differential expression of gene A following perturbation of gene B
Measurement: gene expression by L1000 assay

phosphoethanolamine/phosphocholine phosphatase 1 (NCBI Entrez Gene Database, 162466)

Increased expression (250):
CPS1 AMIGO2 KYNU DIPK1A CDH2 IARS2 IGFBP2 FST BTG1 GAS1 CSGALNACT1 ADI1 RPS4Y1 IGFBP1 SLC17A3 KLHL21 FTH1 MAOB EFNB2 PAH FGB JUP GPX2 SIK1 ACTN1
GULP1 CXCL5 ALDH8A1 AREG SH3BGRL CXCL9 TSPYL5 PRKD1 HMGCS1 UGT2B4 MAF NHS HAL AHSG TST WT1 CEBPA COL11A1 CYP4F3 GPX3 CRP AMBP VTCN1 GREM1 FGG
ITGA5 PLOD2 ALCAM MT1M LEPR TOX3 KLK11 FGL1 CD81 NT5E SERPINB5 CHI3L1 NEAT1 AOX1 SLC47A1 LTBP2 UGT2B28 PDLIM4 RRAGC NID2 BCHE CSRP1 LGR5 CIB1 TPM2
COL4A6 TUBA4A KLK8 TBL1X KANK1 IL7R GBP1 MSMO1 DPYS SGCB PLPP3 KLK7 HSPA2 SERPINE2 MINK1 EPHX1 INTS6 QPCT SLC25A14 PTN ADIRF CD9 NELL1 KLK10 DDX3Y
TMPRSS4 GATM PNKP WSB1 AKR1C4 FGA IL6R LRP4 ITIH3 ALDH6A1 SGK1 KRT8 ALB FOSL2 NUSAP1 SLC3A1 PCCA ABCC2 DCXR SLCO1B3 FOXO1 KLK5 GLA BRD2 LSM5
BBOX1 MAGEA3 APOM CLC COL9A2 ETS2 GAS6 PDZRN3 KRT14 FXYD2 WDR13 LIMS2 SARAF C9 CLU EIF5A APOB PDGFRA ATP1B3 APOH CXCL6 PLG AGTR1 H1-0 NUMA1
NAV2 ALDH3A2 NAXD SLC7A8 INHBA SALL1 S100P ZBED2 EVC SLC2A2 ANO1 CPM ZSWIM8 AKR1C2 ATG4B ARMCX6 RAI2 PRKCSH LGR4 IRS2 FOLR1 HGD GOLGA8A SLC22A3 KCNE4
TSC22D1 CHMP4A ADGRG6 BRD4 APOA1 TBC1D4 PSCA FLRT3 CNTN1 ZNF580 GBA1LP CDIPT MAP7 BHMT CNN1 APOA2 MMP3 ENGASE ANGPTL3 ABCC4 EREG PPP1R14B SLC3A2 SORBS2 CYP2E1
PLCL1 S100A12 INSL4 SLC1A1 GAREM1 RNF167 ARG1 LDOC1 LEPROT EGR3 NDN RFNG FOSB MYB ESYT1 HSD11B1 IDO1 PSPC1 HMGCS2 DNAJA3 MAST4 CRIP1 WASHC4 APCS CLK2
PIPOX VEGFC MST1 PTPRE SLC16A4 TSPOAP1 NPY TM4SF1 TLE1 ARF3 ALDH2 PON1 LOXL2 UBE2L6 SELE GPX1 ABAT PCK1 HGF BASP1 CYP4A11 MYCL CRAT GPR137B NNMT

Decreased expression (250):
CASP10, CDCA4, STK10, BEX1, CCP110, SELENOP, PTPRN2, IFIT1, FRS2, OLFM1, ARPP19, NFKBIE, KRT19, ME2, MGP, LGALS13, SNAP25, RCAN2, TNNC1, CD14, EPCAM, SERPINF1, MYBPC1, TTN, CLDN4,
YWHAH, TNFSF10, GDE1, MB, ADORA2B, SIRT3, NHERF1, LYZ, GALNT12, MELK, IFITM1, DMBT1, SPARCL1, TSPAN7, HK2, RGS10, A2M, PLA2G2A, NPM1, NRN1, IFRD2, BLTP2, TWIST1, P2RX4, TICAM1,
FCGBP, UGT2B17, WIF1, CHGB, THBS2, ITGA6, PUDP, GCNT3, SV2B, CLDND1, TPD52, EEF1A2, STEAP3, ADAM28, CDC42EP4, SLC1A3, MYL2, DCK, CEL, SRSF1, AHCYL2, THBS1, CA4, PADI2, TUBB2A,
MOXD1, FXYD3, FAR2, NXN, TSPAN1, GNAS, SPEN, CD163, PSIP1, MERTK, MEN1, PRKDC, ACTN2, GALNT3, SCGB1A1, COL2A1, ZNF106, CLCA1, MARCKS, PPP1CC, OPHN1, COL15A1, SLC25A46, MUC5B, ENPP2,
CD177, COLEC12, RELB, PLEKHF2, TPX2, GNAO1, TSPAN13, GUCA2A, GPC3, COMMD10, GPRC5A, ATAD2, ESRP1, MYBL1, TCTN1, MEF2C, AGR2, FAM3C, DNMT3B, S100B, TXNDC9, CD8A, PTCH1, PAM, EMP1,
MYH2, CCN2, ATP1A2, RSAD2, MYOZ1, ACTA1, NSF, CSRP3, BIN2, IFI44L, ENO2, TBC1D31, SUB1, GNA13, ANOS1, BTNL8, DAZAP2, CD48, RHOB, ZG16, TIMP3, EFHD1, B3GNT1, AGTPBP1, DYNLL1,
CTSE, CLDN3, CD300A, PTPRZ1, E2F5, CA11, JPT1, FCER1G, SELENOT, DCLRE1C, PGBD5, MXRA7, CCL5, NELL2, CLEC2B, TCTA, KIF20A, TMT1A, CNPY3, CASP1, MMP10, MAP2K6, PRR7, KLHL41, SLN,
MATR3, GLTP, IFNGR1, ITPR3, GLO1, CLCA4, SLC2A5, NR1D2, CCNA2, MS4A12, NAMPT, IL32, CADPS2, TPM3, HSPA8, CDS1, NTAQ1, TUBB2B, H3-3B, SRI, KDELR3, B4GALT6, MYL1, DHDDS, FIS1,
GPRC5B, DST, TNNC2, MYOZ2, MUC4, LAMA2, NFYA, FBLN2, NPY1R, SH3BGR, SPON1, FAM216A, MYO5C, DIDO1, MARCHF3, TYROBP, ACAD8, FABP7, ITM2C, OLFML2A, S100A14, POSTN, STMN2, SIX1, AQP1,
INSM1, ARHGAP44, UBA3, LAPTM5, RPRD1A, COL6A2, TMPO, SLC34A2, TMED7, LMO3, AQP8, FBXW7, YIPF5, FAM234B, PEX2, GCG, SCGN, ABHD3, COL6A1, LRRC59, CEACAM5, DNAJB6, SEZ6L2, MYOT, DNAJC15

Link: https://ncbi.nlm.nih.gov/gene/162466
